Gene list: ML218
Species: Homo sapiens
Database: Enrichr library Proteomics Drug Atlas 2023
Set type: proteins whose abundance changes after treatment with a compound
Resource: https://www.nature.com/articles/s41587-022-01539-0

Up-regulated or higher (147):
- MOCS1 (molybdenum cofactor synthesis 1)
- COX19 (cytochrome c oxidase assembly factor COX19)
- DMTF1 (cyclin D binding myb like transcription factor 1)
- CDKN1A (cyclin dependent kinase inhibitor 1A)
- SEMA4D (semaphorin 4D)
- SCD (stearoyl-CoA desaturase)
- GPC4 (glypican 4)
- SAYSD1 (SAYSVFN motif domain containing 1)
- GLRX (glutaredoxin)
- CYP1A1 (cytochrome P450 family 1 subfamily A member 1)
- TNFRSF1A (TNF receptor superfamily member 1A)
- CHRNA5 (cholinergic receptor nicotinic alpha 5 subunit)
- FAM114A1 (family with sequence similarity 114 member A1)
- PCSK9 (proprotein convertase subtilisin/kexin type 9)
- FRRS1 (ferric chelate reductase 1)
- PPARD (peroxisome proliferator activated receptor delta)
- EMC10 (ER membrane protein complex subunit 10)
- MAP2 (microtubule associated protein 2)
- NEU1 (neuraminidase 1)
- TLE1 (TLE family member 1, transcriptional corepressor)
- GBA2 (glucosylceramidase beta 2)
- AAMDC (adipogenesis associated Mth938 domain containing)
- PHLPP1 (PH domain and leucine rich repeat protein phosphatase 1)
- ISL2 (ISL LIM homeobox 2)
- LRP4 (LDL receptor related protein 4)
- TIAM2 (TIAM Rac1 associated GEF 2)
- MED10 (mediator complex subunit 10)
- MLLT1 (MLLT1 super elongation complex subunit)
- TBX3 (T-box transcription factor 3)
- PRNP (prion protein (Kanno blood group))
- ARL15 (ARF like GTPase 15)
- ARHGAP22 (Rho GTPase activating protein 22)
- PPP1R12B (protein phosphatase 1 regulatory subunit 12B)
- FARP2 (FERM, ARH/RhoGEF and pleckstrin domain protein 2)
- TMEM51 (transmembrane protein 51)
- ZDHHC18 (zDHHC palmitoyltransferase 18)
- CRIM1 (cysteine rich transmembrane BMP regulator 1)
- ACE (angiotensin I converting enzyme)
- CMC2 (C-X9-C motif containing 2)
- TRIM15 (tripartite motif containing 15)
- TAF1D (TATA-box binding protein associated factor, RNA polymerase I subunit D)
- PECR (peroxisomal trans-2-enoyl-CoA reductase)
- BCL9 (BCL9 transcription coactivator)
- SS18L1 (SS18L1 subunit of BAF chromatin remodeling complex)
- IFI35 (interferon induced protein 35)
- IDI1 (isopentenyl-diphosphate delta isomerase 1)
- MPV17L2 (MPV17 mitochondrial inner membrane protein like 2)
- CHST12 (carbohydrate sulfotransferase 12)
- LATS2 (large tumor suppressor kinase 2)
- TSPAN3 (tetraspanin 3)
- FAM120C (family with sequence similarity 120 member C)
- FLCN (folliculin)
- ZNF205 (zinc finger protein 205)
- ZCCHC24 (zinc finger CCHC-type containing 24)
- HGFAC (HGF activator)
- ASH1L (ASH1 like histone lysine methyltransferase)
- IRF2 (interferon regulatory factor 2)
- ZNF324 (zinc finger protein 324)
- PUF60 (poly(U) binding splicing factor 60)
- LRP10 (LDL receptor related protein 10)
- IGF1R (insulin like growth factor 1 receptor)
- R3HDM4 (R3H domain containing 4)
- SCNN1A (sodium channel epithelial 1 subunit alpha)
- PRAME (PRAME nuclear receptor transcriptional regulator)
- REEP1 (receptor accessory protein 1)
- ITPRIPL1 (ITPRIP like 1)
- PAH (phenylalanine hydroxylase)
- TGDS (TDP-glucose 4,6-dehydratase)
- CTSL (cathepsin L)
- RWDD3 (RWD domain containing 3)
- CPEB3 (cytoplasmic polyadenylation element binding protein 3)
- TTC8 (tetratricopeptide repeat domain 8)
- DHRS13 (dehydrogenase/reductase 13)
- PRELID1 (PRELI domain containing 1)
- AGFG2 (ArfGAP with FG repeats 2)
- USP19 (ubiquitin specific peptidase 19)
- CCNDBP1 (cyclin D1 binding protein 1)
- PARPBP (PARP1 binding protein)
- ARHGEF37 (Rho guanine nucleotide exchange factor 37)
- MCTP2 (multiple C2 and transmembrane domain containing 2)
- CD63 (CD63 molecule)
- WDR41 (WD repeat domain 41)
- MYPOP (Myb related transcription factor, partner of profilin)
- CCDC9 (coiled-coil domain containing 9)
- IL10RB (interleukin 10 receptor subunit beta)
- BORCS6 (BLOC-1 related complex subunit 6)
- IGSF3 (immunoglobulin superfamily member 3)
- SGSH (N-sulfoglucosamine sulfohydrolase)
- KLHL20 (kelch like family member 20)
- DGKE (diacylglycerol kinase epsilon)
- FGFR2 (fibroblast growth factor receptor 2)
- FAM20C (FAM20C golgi associated secretory pathway kinase)
- SERPINE1 (serpin family E member 1)
- CBARP (CACN subunit beta associated regulatory protein)
- GORASP1 (golgi reassembly stacking protein 1)
- PPP2R5C (protein phosphatase 2 regulatory subunit B'gamma)
- DERPC (DERPC proline and glycine rich nuclear protein)
- KIFC3 (kinesin family member C3)
- ZNF496 (zinc finger protein 496)
- RNF170 (ring finger protein 170)
- ZNF428 (zinc finger protein 428)
- CNTNAP1 (contactin associated protein 1)
- RASSF3 (Ras association domain family member 3)
- SLC39A4 (solute carrier family 39 member 4)
- ABLIM2 (actin binding LIM protein family member 2)
- DENND5A (DENN domain containing 5A)
- TMEM135 (transmembrane protein 135)
- ACVR1 (activin A receptor type 1)
- RAC3 (Rac family small GTPase 3)
- KLHL18 (kelch like family member 18)
- PRRG1 (proline rich and Gla domain 1)
- RARA (retinoic acid receptor alpha)
- PLA2G6 (phospholipase A2 group VI)
- DZIP3 (DAZ interacting zinc finger protein 3)
- TIMP3 (TIMP metallopeptidase inhibitor 3)
- CYP4F22 (cytochrome P450 family 4 subfamily F member 22)
- PTPRB (protein tyrosine phosphatase receptor type B)
- DCAF5 (DDB1 and CUL4 associated factor 5)
- UQCC2 (ubiquinol-cytochrome c reductase complex assembly factor 2)
- PRELID3B (PRELI domain containing 3B)
- UNC13D (unc-13 homolog D)
- IRAK2 (interleukin 1 receptor associated kinase 2)
- TACSTD2 (tumor associated calcium signal transducer 2)
- FAM171B (family with sequence similarity 171 member B)
- SLC30A6 (solute carrier family 30 member 6)
- HSH2D (hematopoietic SH2 domain containing)
- USP12 (ubiquitin specific peptidase 12)
- TOB2 (transducer of ERBB2, 2)
- GRAMD1A (GRAM domain containing 1A)
- DDX60L (DExD/H-box 60 like)
- PCDH1 (protocadherin 1)
- ITGB8 (integrin subunit beta 8)
- HMGCR (3-hydroxy-3-methylglutaryl-CoA reductase)
- MISP3 (MISP family member 3)
- MAFK (MAF bZIP transcription factor K)
- CYP24A1 (cytochrome P450 family 24 subfamily A member 1)
- LMF2 (lipase maturation factor 2)
- LDLR (low density lipoprotein receptor)
- HMGCS1 (3-hydroxy-3-methylglutaryl-CoA synthase 1)
- IFITM3 (interferon induced transmembrane protein 3)
- RAB11FIP4 (RAB11 family interacting protein 4)
- NDFIP2 (Nedd4 family interacting protein 2)
- PPP1R13B (protein phosphatase 1 regulatory subunit 13B)
- IFT22 (intraflagellar transport 22)
- CMC1 (C-X9-C motif containing 1)
- INPP5J (inositol polyphosphate-5-phosphatase J)
- DMWD (DM1 locus, WD repeat containing)

Down-regulated or lower (142):
- FLII (FLII actin remodeling protein)
- SRD5A3 (steroid 5 alpha-reductase 3)
- VWDE (von Willebrand factor D and EGF domains)
- SLC39A11 (solute carrier family 39 member 11)
- UQCRH (ubiquinol-cytochrome c reductase hinge protein)
- PSMG4 (proteasome assembly chaperone 4)
- APBA3 (amyloid beta precursor protein binding family A member 3)
- TOM1 (target of myb1 membrane trafficking protein)
- TRIM68 (tripartite motif containing 68)
- CDIPT (CDP-diacylglycerol--inositol 3-phosphatidyltransferase)
- ARID5B (AT-rich interaction domain 5B)
- HKDC1 (hexokinase domain containing 1)
- TMEM65 (transmembrane protein 65)
- F8A1 (coagulation factor VIII associated 1)
- SIAH1 (siah E3 ubiquitin protein ligase 1)
- SLC5A6 (solute carrier family 5 member 6)
- CERCAM (cerebral endothelial cell adhesion molecule)
- TTN (titin)
- DOCK3 (dedicator of cytokinesis 3)
- KHDRBS1 (KH RNA binding domain containing, signal transduction associated 1)
- TJAP1 (tight junction associated protein 1)
- ALS2CL (ALS2 C-terminal like)
- NUDT6 (nudix hydrolase 6)
- CUEDC2 (CUE domain containing 2)
- KBTBD11 (kelch repeat and BTB domain containing 11)
- REX1BD (required for excision 1-B domain containing)
- MREG (melanoregulin)
- NAAA (N-acylethanolamine acid amidase)
- IGFN1 (immunoglobulin like and fibronectin type III domain containing 1)
- ZDHHC3 (zDHHC palmitoyltransferase 3)
- HTD2 (hydroxyacyl-thioester dehydratase type 2)
- SLC22A5 (solute carrier family 22 member 5)
- ACTBL2 (actin beta like 2)
- MEST (mesoderm specific transcript)
- ZNF430 (zinc finger protein 430)
- ANKRD26 (ankyrin repeat domain 26)
- CDA (cytidine deaminase)
- RAD51 (RAD51 recombinase)
- LAMP1 (lysosome associated membrane protein 1)
- COL13A1 (collagen type XIII alpha 1 chain)
- WTIP (WT1 interacting protein)
- IMMT (inner membrane mitochondrial protein)
- TRAPPC2 (trafficking protein particle complex subunit 2)
- ABCB11 (ATP binding cassette subfamily B member 11)
- DUSP5 (dual specificity phosphatase 5)
- EEF2KMT (eukaryotic elongation factor 2 lysine methyltransferase)
- SBSN (suprabasin)
- LPIN2 (lipin 2)
- GPN3 (GPN-loop GTPase 3)
- GEMIN8 (gem nuclear organelle associated protein 8)
- HDAC11 (histone deacetylase 11)
- ZBTB39 (zinc finger and BTB domain containing 39)
- CELSR3 (cadherin EGF LAG seven-pass G-type receptor 3)
- MRPL30 (mitochondrial ribosomal protein L30)
- PLSCR1 (phospholipid scramblase 1)
- COX5B (cytochrome c oxidase subunit 5B)
- ASAH1 (N-acylsphingosine amidohydrolase 1)
- WDR54 (WD repeat domain 54)
- MAP3K5 (mitogen-activated protein kinase kinase kinase 5)
- SLC12A8 (solute carrier family 12 member 8)
- TP53 (tumor protein p53)
- PDE9A (phosphodiesterase 9A)
- SLC17A5 (solute carrier family 17 member 5)
- PTPN18 (protein tyrosine phosphatase non-receptor type 18)
- MT1F (metallothionein 1F)
- TMEM106C (transmembrane protein 106C)
- AZGP1 (alpha-2-glycoprotein 1, zinc-binding)
- TSLIG3C (tRNA splicing ligase complex subunit 3C)
- WHR1 (winged helix repair factor 1)
- FAM241B (family with sequence similarity 241 member B)
- PDCD2L (programmed cell death 2 like)
- ESYT2 (extended synaptotagmin 2)
- SUMO3 (small ubiquitin like modifier 3)
- MT1E (metallothionein 1E)
- ZNF611 (zinc finger protein 611)
- MT1X (metallothionein 1X)
- DRC4 (dynein regulatory complex subunit 4)
- PLA2G12A (phospholipase A2 group XIIA)
- WASHC3 (WASH complex subunit 3)
- TTC21B (tetratricopeptide repeat domain 21B)
- EFCAB7 (EF-hand calcium binding domain 7)
- SIX5 (SIX homeobox 5)
- NOL3 (nucleolar protein 3)
- GPCPD1 (glycerophosphocholine phosphodiesterase 1)
- NCKAP1L (NCK associated protein 1 like)
- ZSCAN29 (zinc finger and SCAN domain containing 29)
- SNX17 (sorting nexin 17)
- CCDC66 (coiled-coil domain containing 66)
- DNPH1 (2'-deoxynucleoside 5'-phosphate N-hydrolase 1)
- CROCC2 (ciliary rootlet coiled-coil, rootletin family member 2)
- CCDC150 (coiled-coil domain containing 150)
- EIF4EBP1 (eukaryotic translation initiation factor 4E binding protein 1)
- MCF2L (MCF.2 cell line derived transforming sequence like)
- DIRAS1 (DIRAS family GTPase 1)
- METAP2 (methionyl aminopeptidase 2)
- MYO15A (myosin XVA)
- PSMD4 (proteasome 26S subunit ubiquitin receptor, non-ATPase 4)
- SLC35A3 (solute carrier family 35 member A3)
- MRPL55 (mitochondrial ribosomal protein L55)
- MTPAP (mitochondrial poly(A) polymerase)
- TMCC1 (transmembrane and coiled-coil domain family 1)
- VPS26B (VPS26 retromer complex component B)
- GPAA1 (glycosylphosphatidylinositol anchor attachment 1)
- BMP8A (bone morphogenetic protein 8a)
- TPM4 (tropomyosin 4)
- RIPK4 (receptor interacting serine/threonine kinase 4)
- SPNS1 (SPNS lysolipid transporter 1, lysophospholipid)
- WWP2 (WW domain containing E3 ubiquitin protein ligase 2)
- RIPOR1 (RHO family interacting cell polarization regulator 1)
- LIPA (lipase A, lysosomal acid type)
- ITGB1 (integrin subunit beta 1)
- PAK5 (p21 (RAC1) activated kinase 5)
- TMEM179B (transmembrane protein 179B)
- REV3L (REV3 like, DNA directed polymerase zeta catalytic subunit)
- KLHL23 (kelch like family member 23)
- TMEM242 (transmembrane protein 242)
- SF3B4 (splicing factor 3b subunit 4)
- YDJC (YdjC chitooligosaccharide deacetylase homolog)
- MON1A (MON1 vesicular trafficking associated A)
- BAIAP2 (BAR/IMD domain containing adaptor protein 2)
- ZGRF1 (zinc finger GRF-type containing 1)
- MRFAP1 (Morf4 family associated protein 1)
- ADSS1 (adenylosuccinate synthase 1)
- TM7SF3 (transmembrane 7 superfamily member 3)
- CNBP (CCHC-type zinc finger nucleic acid binding protein)
- RTEL1 (regulator of telomere elongation helicase 1)
- SH2B2 (SH2B adaptor protein 2)
- RHOB (ras homolog family member B)
- CLN5 (CLN5 lysosomal BMP synthase)
- LSM10 (LSM10, U7 small nuclear RNA associated)
- MORC4 (MORC family CW-type zinc finger 4)
- MT2A (metallothionein 2A)
- SLC16A10 (solute carrier family 16 member 10)
- USP37 (ubiquitin specific peptidase 37)
- PTPMT1 (protein tyrosine phosphatase mitochondrial 1)
- CABLES2 (Cdk5 and Abl enzyme substrate 2)
- CADPS2 (calcium dependent secretion activator 2)
- LRRCC1 (leucine rich repeat and coiled-coil centrosomal protein 1)
- MMACHC (metabolism of cobalamin associated C)
- TPM1 (tropomyosin 1)
- TMSB10 (thymosin beta 10)
- TPP1 (tripeptidyl peptidase 1)
